SA-89735
Homo sapiens, Enrichr library LINCS L1000 Chem Pert Consensus Sigs

Set type: genes differentially expressed after treatment with a drug or compound
Resource: https://maayanlab.cloud/sigcom-lincs/#/Download

Up-regulated or higher (247):
ACP6, ADAMDEC1, AGAP1, AKR1C3, AMACR, ATP11B, BAX, BBOX1, BCAM, BCAT2, BIN1, BIRC5, BMP2, C1QA, C3AR1, CA12, CA9, CACNA2D2, CALR, CAMKK2, CASD1, CCL18, CCL19, CCL4, CCNB2,
CCR5, CD2, CD320, CD34, CD53, CD84, CD8B, CDC25B, CDC42BPB, CDH11, CDK14, CDX2, CENPB, CFB, CGA, CHI3L1, CHN1, CLU, CNN3, CNOT3, COG2, COL7A1, COPS7A, COXFA4L2, CPA3,
CPB1, CRABP2, CST7, CTSC, CTSL, CXCL13, CXCL14, DAB2, DAD1, DAZAP2, DEPP1, DIO2, DLGAP4, DNAJC12, EFNB2, EMX2, ENO2, ENPP2, EPHA4, ERGIC3, ESR1, EZH2, FAM110B, FASTKD5, FBN2,
FKBP10, FKBP11, FLOT1, FMOD, GAL, GALNT6, GATA3, GFAP, GGH, GIMAP5, GJA1, GNB2, GPX3, GRB7, GSAP, GUCY1A1, GUCY1B1, GZMA, GZMB, GZMH, GZMK, HDAC7, HEY1, HLA-B, HLA-C,
HLA-DPB1, HLA-DQA1, HMMR, HPGD, IFI27, IGFBP4, IGSF3, IL17RB, IL2RB, IL2RG, IL32, KCNE4, KDELR1, KIF20A, KLF9, KLHL21, KRT14, KRT17, LBH, LGALS8, LIMA1, LMO4, LPXN, LRIG1, LRRN3,
LTB, LYPD3, MBP, MCOLN1, MCTP2, ME3, MFAP2, MFNG, MKNK1, MMP13, MMP14, MMP9, MREG, MRPS12, MRPS2, MYDGF, NCKAP1L, NDP, NDRG1, NEDD9, NES, NFATC3, NRIP1, NSMF, NUCB1,
OLFML2B, OS9, P4HTM, PDAP1, PDE4D, PDZD2, PDZK1IP1, PEG10, PFKL, PGAP3, PGGHG, PI3, PLEKHJ1, PLK1, PLTP, PMM2, PMVK, PNKP, PRMT1, PRR5, PSMD3, PTMS, PTN, PTPN7, PTPRCAP,
QDPR, RAB13, RABAC1, RFTN1, RGL1, RGS3, RIN2, RNASE1, RNF167, RORA, RRBP1, S100A14, S100A2, SELENOP, SERPINB6, SERPINI1, SF3A2, SFTPA2, SFTPB, SHROOM2, SKAP1, SLAMF7, SLC1A3, SLC25A1, SLC26A2,
SLC2A4RG, SLCO2B1, SMAD1, SMARCB1, SNRPB, SPAG7, SPARCL1, SPON1, SRC, STAP1, TAGLN2, TAPBP, TCEAL9, TCF4, THY1, TLR4, TMED9, TMEM106C, TMEM14A, TMEM176A, TMEM176B, TMEM208, TNC, TNFSF10, TNIK,
TNIP1, TNS3, TOP2A, TP53, TPSAB1, TPSB2, TRAF1, TRIP10, TRPS1, TSKU, TSPAN6, TWIST1, UBE2C, UBE2M, UBE2S, VCAM1, VPS72, XBP1, ZBTB38, ZIC1, ZNF22, ZNF395

Down-regulated or lower (250):
AASDHPPT, ACTA2, ACTG2, ACTR2, ADGRG2, ADGRG6, ADH1B, AHSP, ALAS2, ALB, ALCAM, ALDH1A2, ALOX5, ANPEP, ANXA1, ANXA3, AOX1, APOA1, APOB, APOD, AREG, ARG1, ASAP1, ATG3, ATIC,
ATP1A2, ATP5PD, BAZ1A, BEX1, BID, BIRC2, C7, CALB1, CD200, CD55, CD93, CDCP1, CDKN1A, CEACAM5, CEACAM6, CEACAM8, CEP170, CFD, CHEK1, CHST15, CHSY1, CITED2, CLC, CLIC3, CLIC4,
CNIH1, CNN1, COBL, COL10A1, COL14A1, COTL1, CPS1, CRISP3, CRISPLD2, CRK, CRP, CSRP1, CST1, CXCL8, CYB5R1, CYP39A1, DCN, DDX21, DEFA4, DEFB1, DHRS2, DNAJB4, DNAJC6, DNMT1, DPYSL2,
DSG2, DUOX2, EAPP, EIF1AY, EIF1B, ELANE, ELF1, EPCAM, ERBIN, ETS2, F2RL1, F5, FABP1, FABP4, FABP5, FADS1, FADS3, FAM53C, FDX1, FGF13, FGG, FZD5, G0S2, GALNS, GDF15,
GPRASP1, GPX2, GREM1, GULP1, HBB, HBD, HHEX, HIPK1, HMOX1, HOMER1, HSD17B2, HSPA1A, HSPD1, HSPE1, HSPH1, ICAM1, IDE, IGF2BP3, IGFBP1, IGFBP5, IL6ST, INHBE, ITGA6, ITPRID2, JPT1,
KDM5D, KIF2A, KRT23, KYNU, L1CAM, LBP, LGALS4, LMO2, LRRFIP1, LSM5, LXN, LYZ, MAGEA1, MAGEA12, MAGEA3, MAGEA4, MAGEA6, MAGEB2, MAP1LC3B, MAPK1IP1L, MCFD2, MFAP3L, MGAT2, MN1, MNDA,
MOCOS, MPO, MRPL18, MS4A3, MSH6, MT1M, MT1X, MYH11, NFE2L2, NR4A2, NT5E, NUP93, OLFM4, OSR2, PALLD, PDZD8, PEG3, PERP, PF4, PHLDA1, PHLDA2, PLBD1, PLK2, PLN, PLPP2,
PPP3CA, PRKAR2B, PRPH, PRRC2C, QPCT, RNASE2, RNF11, RNF128, RNF138, RPS26, RTN1, S100A8, S100P, SC5D, SERINC1, SERINC5, SERPINA3, SFRP1, SGK1, SH2B3, SKAP2, SLC12A2, SLC19A2, SLC24A3, SLC30A1,
SLC38A2, SLC6A14, SLC7A11, SMS, SMURF2, SNAP23, SORBS1, SOX10, SPINK1, SRPX, STAT3, STIMATE, STOM, SVIL, SYNM, TAOK3, TBPL1, TCP1, TESC, TF, TFPI2, TGFA, TGIF1, TIGAR, TM4SF4,
TMEM123, TMEM131L, TOB1, TPM1, TPPP3, TPTE, TRIM58, TRIP12, TSC22D2, TSPAN8, TSPYL1, TSPYL5, TUBA1A, TUBGCP3, UBE2B, UBQLN2, UQCRH, VAMP8, VCL, WASF1, WASHC4, XK, ZBTB16, ZDHHC11, ZFPM2
